# Gata4 Deletion - for the second exon mouse GSE5500 sample 739

Organism: Mus musculus
Source: Enrichr library Gene Perturbations from GEO
Set type: genes differentially expressed after knockdown, knockout, mutation or overexpression of the named gene
Resource: http://www.ncbi.nlm.nih.gov/geo/

Up-regulated or higher (304):
Nog, Gata3, Nefm, 2610300M13Rik, GM10047, A1cf, Igkv6-14, Celf6, Adam3, Zfp937, Bex1, Abcc6, Hamp, Cfd, Rad51, Gm19816, A130038J17Rik, 4930485E13Rik, Tmem163, Nxf7, Kcnh5, 4933417C20Rik, Zmynd12, Prodh2, Clhc1,
AU015230, AU020094, Pck1, Chia1, Grm3, A4galt, Klhl14, Sdr16c6, Tfec, Slc5a12, Gm15850, 4930551I15Rik, D8Ertd51e, B230217O12Rik, Stx1b, Tmem72, Sox5os1, Sh2d1a, Zfp61, Rnf24, Six3os1, Klk1b3, A730052K04Rik, Myot, Supt6,
4933408K01Rik, Rasgef1c, Nrn1l, Cldn16, Acta1, C030010L15Rik, Upp2, Calcoco2, Svopl, Chsy3, Plac8l1, 1700003D09Rik, Tnfrsf11b, D8Ertd575e, Apobec4, Slc36a3, Lrfn2, Csn1s2a, 3200001G23Rik, Necab3, Slc25a41, Mfap4, AA763515, A530053G22Rik, 2610020P09Rik,
Gm15247x, Vmn1r25, Tat, Defb3, Six6, Ptprc, Mybphl, 2310067P03Rik, Zfp957, Oas1d, 5730419F03Rik, Vmn1r51, Bola1, Rad54b, Gc, Ciart, Vstm2a, Fbxo43, 4930521G14Rik, Speer1h, 5430400D12Rik, Tctn2, Fam167a, LOC102633824, C80154,
C76434, Gdf15, Xist, Htr1f, Thbs4, A930008B05Rik, Phox2b, BC051019, 4930455J16Rik, Esco2, Redrum, Acvr1c, C77370, Tbr1, Sult2a8, Mpp4, Csl, Obp1a, Dnaaf8, Guca2a, Sln, 4833412K13Rik, 4932434E15Rik, Zfp369, D1Pas1,
Fam229a, Rfx4, Spmap1, Adh1, Ncapg, C230037E05RIK, Nxph1, Otop1, Slc66a2, Serpinb2, Tspo2, C76669, AA517631, Oog1, Ankrd1, Fgf12, 2810429I04Rik, Cylc1, Atf7ip2, D9Ertd12e, 2310035P21Rik, Chrna2, 1700030J22Rik, Vmn1r14, Prkcq,
Kera, Bcl2a1a, Gpm6a, Kbtbd6, 5930430L01Rik, Slc5a8, Bmal2, Gm13112, 5830426C09Rik, 4933408N05Rik, D19Ertd79e, BC080696, Phex, Idi2, Inmt, Cahm, Slc26a1, Smc2os, 6430553K19Rik, Il21, Zfp811, Cabs1, Gm9933, Rnf112, Fgf6,
Iqcg, Per2, 2610012C04Rik, Vit, LOC100502777, Prss35, Amy2a4, Bmp10, Fam131b, Prom2, Lonrf1, AU022537, Lat2, D1Ertd164e, 4930592I03Rik, Shld1, Cyp2w1, Rhobtb1, Glrb, Ceacam12, Chodl, Cdk5r2, 2410024N13Rik, 1700018A04Rik, Frmd3,
Mroh4, Spint4, Ucp1, 2610011E03Rik, 1110046J04Rik, Ajap1, Kcnf1, Dkk3, Capstert, Kif22, Gm5107, Krtap19-9b, F11, Rhag, Ccnb1ip1, Neb, Hrnr, LOC102640985, Scg2, Dnai4, Fam221a, Dnai3, Krtap4-1, Angpt4, LOC102639375,
4833428M15Rik, Cpz, Msantd1, Syt16, Krtap11-1, 4930532J02Rik, Myl7, Ccnb2, Gm19723, Gzmd, Gm9748, Ccn2, Rhov, Ccl11, 4930594M17Rik, BB144871, Alppl2, Npy2r, Zbtb16, Fstl5, Cfap47, Cyp2e1, C78452, Ttll7, BC030343,
Pramel6, A530021J07Rik, 3010003L21Rik, 4933417D19Rik, 5430439C14Rik, Hoxd4, Spag1, Krtap19-3, Gzme, D3Ertd797e, Izumo3, Serpinb9d, Gm5600, Nlrp14, Glipr1l2, Gm3916, Hsh2d, Vmn2r29, Large2, Scel, Cfap65, Ccdc172, 5330433J24Rik, 9130024F11Rik, Tmem202,
Mymx, Ferd3l, Il33, Mrgbp, Gdnf, Lgalsl2, Kynu, Vmn1r48, 9330121J05Rik, D1Ertd83e, 2700089I24Rik, 4930447N08Rik, D5Ertd525e, 1700097M23Rik, D10ERTD584E, Igk-V21, Grik3, Prm1, 6030442K20Rik, Kifc5b, Hhipl2, Eif1ad8, Clcn2, Gm13032, B230114A03Rik,
AW046457, 1700110I01Rik, S100g, Zfp108

Down-regulated or lower (296):
4930554C24Rik, Cdh7, 1700101I19Rik, 4930515I15, LOC102635192, 4930569F06Rik, Arx, Pdzrn4, 3110067C02Rik, 4930474H20Rik, LOC624295, B230369F24Rik, Apof, 1700056E22Rik, Cfap69, Ms4a20, Tktl1, Trim61, Atg3, B230204H03Rik, A330068G13Rik, Gja5, S100a7l2, Vmn1r47, Gm12888,
2810047J09Rik, Cypt12, AU022138, Ankrd55, Cts3, Drd1, Dkk4, Il1rapl2, Otos, Smim3, D030007L05Rik, Gm4491, Tagln3, C630004L07Rik, Cr2, Magec2, AU021720, Kctd16, Cryaa, GM19913, Hnf1b, Tmem44, Bhlha9, BC026600, Cd69,
Adcy8, 4930511A02Rik, D4Ertd571e, Mageb5b, AA517545, C80276, AA522020, Sgsm3, D530014G21Rik, Ang, Gm9754, Pwwp2a, Haspin, 6330415B21Rik, A930010G16Rik, Klk1b16, Zdhhc19, Gml2, 1700047M11Rik, Pcdh20, Tcf23, Lpxn, B230209E15Rik, Pla2g1b, Gm10336,
Slc2a10, Cyp2d12, 4930413F20Rik, Pde4d, Arg2, D2Ertd397e, Kif17, 2310039F13Rik, 4930432O09Rik, 9130230N09Rik, C79595, Gm3948, Crabp2, Foxl2os, 1700054O19Rik, Saa1, D10Ertd761e, Tmem114, Or13c7c, 4933427E13Rik, Ube2d2b, Hoxaas2, Ranbp3, A930025H08Rik, 4930578M01Rik,
Gm7582, Kif27, Apela, AV039307, Cimip1, Htr3b, Dnah7b, Gpr6, Slitrk3, 9430065F17Rik, 9430018C23Rik, Pla2g2e, C530045E16Rik, Cib1, Tert, Tcp10b, Qrfpr, Pcdh11x, Gm2682, Adam12, B130019D13Rik, Mup3, 1700109K24Rik, Ccdc54, Cd164l2,
Morc1, C79798, Gm16845, AI467606, BB031773, Sox8, Stmn4, Pof1b, Prmt7, Dscc1, Guca1a, Arhgef9, Olah, 3110080E11Rik, AA763521, Agr3, Six3, 1700031L13Rik, Cct8, Peg12, Oip5, 1700019P21Rik, Nlrp9a, Tlcd4, Khdc1b,
Gm10785, Acsbg2, 4921521D15Rik, Fam47c, Ripply2, 2900022M07Rik, Atp2c2, Gpr12, Hoxc4, LOC100503456, B130034C11Rik, AU022436, Rxfp1, 2810404M03Rik, Rsph10b, Barx2, Iqcf3, Abcg3, Bhlhe23, 2810032G03Rik, 2900022B07Rik, Gm7967, H2bw2, 5330428N10Rik, Gm16405,
C79122, Gabrb3, DXErtd242e, 4832406H04Rik, Zfp456, Cops3, Tgm6, Fam167b, Msh4, D930002L09Rik, Veph1, Fbln7, 4933437I04Rik, Mpc2, Itpk1, Apoc1, Syt4, Bpifb2, C77649, C130090I23Rik, Slc5a4b, Ngef, Kcnq1ot1, Ube3d, 4933424N20Rik,
Defa5, Lmod1, 4930408K08Rik, Togaram1, Nr2e1, Zfp558, 9030607L02Rik, Kcnk12, Mat1a, Capn6, Ccdc201, Taf7l2, LOC552873, Glra3, Slfn10, Rab26os, Snap25, Spock3, Cnga1, AA517841, Metap1d, 4930431P19Rik, Klhdc8a, Adap1, Zbtb26,
Fgg, Nek8, Ccdc89, 6330562C20Rik, Lce1c, 1700016P04Rik, Cyp2j6, Hyal6, Lrrc73, Aplf, Gm19277, C79256, H2-Q8, Slc41a3, Ddi1, Retnla, 4930529C04Rik, C80719, BC018473, Gcg, Crisp4, Gzmg, D6Ertd490e, Pirt, Ssx2ip,
C85403, Brinp3, GM7111, Xlr4c, Olfm2, Rpgrip1, A230106O10Rik, Mas1, Tmprss11d, AA986695, AY512938, Neurod6, Ncam2, 5031425E22Rik, Sstr1, Magea6, Trav13-5, Gm17690, 4930566N20Rik, 4833421K07Rik, Klra8, D18ERTD232E, Sidt1, Rdh7, Mex3b,
Gm4665, Scgb1a1, Ttc29, Sult1d1, Fabp9, H2-M9, 5730409L17Rik, Svs6, 9430021M05Rik, Gria2, 9130004C02Rik, Timm8a2, Gfi1, AU023386, 1700099I09Rik, Kirrel1, Aurka, Inhba, Cct6b, 4930403D09Rik, Rp1

Study: GSE5500
